Organism: Homo sapiens
Source: Harmonizome dataset Tahoe Therapeutics Tahoe 100M Perturbation Atlas
Set type: drug perturbation
Association: gene-drug perturbation associations by differential expression of gene following drug perturbation
Measurement: gene expression by RNA-seq

Increased expression (100):
ERRFI1, SERPINE1, SPTBN1, PLOD2, EEF2, FBF1, FNDC3B, PLCB1, AFDN, ELL2, APOB, DDIT4, SDC4, EIF3A, DSCAM, MDM2, HSP90AB1, KDM3A, JMJD1C, RBM39, ERO1A, C3, ENO1, VPS54, BHLHE40,
AKAP12, PABPC1, LOC112694756, ITGA2, P4HA1, PTTG1IP, TF, WDR45B, ACSL4, ROBO1, CAMTA1, KDM7A, INSIG2, PLEC, GOLGA4, HSPD1, RBM25, TMEM123, FHIP1A, ITGB1, NEDD9, RALGAPA2, SOD2, EPAS1, KIF1B,
HOOK2, PRAG1, SVIL, TRIM26, KIF5B, DLC1, ZNF292, NAP1L1, BIRC6, PTPRM, CTNNA1, MAP3K2, LDHA, KTN1, FLNB, AGAP1, TNS1, MACF1, GPC3, CPE, ARFGEF2, UACA, HELZ, AHSG, TNFRSF10B,
UBA6, RNF19A, MAP4K3, ZFAND3, TOP1, NIPBL, RB1CC1, NFAT5, SPAG9, ACSL5, ID2, PLIN2, SCD, USP3, TBC1D8, JAK1, ARFGEF3, MTSS1, KMT2C, SMAP1, QKI, POLR2A, DENND4A, MATR3, IQSEC1

Decreased expression (100):
- IGF2 (insulin like growth factor 2)
- IGFBP1 (insulin like growth factor binding protein 1)
- GPC6 (glypican 6)
- MT2A (metallothionein 2A)
- SERPINA3 (serpin family A member 3)
- TIMP1 (TIMP metallopeptidase inhibitor 1)
- EHBP1 (EH domain binding protein 1)
- APOA2 (apolipoprotein A2)
- TMSB10 (thymosin beta 10)
- NPAS2 (neuronal PAS domain protein 2)
- CXCL8 (C-X-C motif chemokine ligand 8)
- RPL37A (ribosomal protein L37a)
- RPLP2 (ribosomal protein lateral stalk subunit P2)
- RPS19 (ribosomal protein S19)
- DST (dystonin)
- VCL (vinculin)
- ITPR2 (inositol 1,4,5-trisphosphate receptor type 2)
- PTCHD4 (patched domain containing 4)
- ZBTB20 (zinc finger and BTB domain containing 20)
- ANKRD1 (ankyrin repeat domain 1)
- MAML2 (mastermind like transcriptional coactivator 2)
- RPS12 (ribosomal protein S12)
- ASPH (aspartate beta-hydroxylase)
- FAT1 (FAT atypical cadherin 1)
- RPS29 (ribosomal protein S29)
- INTS6 (integrator complex subunit 6)
- STAT1 (signal transducer and activator of transcription 1)
- SLC2A3 (solute carrier family 2 member 3)
- RPLP1 (ribosomal protein lateral stalk subunit P1)
- LPP (LIM domain containing preferred translocation partner in lipoma)
- KRT18 (keratin 18)
- RIGI (RNA sensor RIG-I)
- EGR1 (early growth response 1)
- RPL31 (ribosomal protein L31)
- NKD1 (NKD inhibitor of Wnt signaling pathway 1)
- ACTN4 (actinin alpha 4)
- EXT1 (exostosin glycosyltransferase 1)
- RNF213 (ring finger protein 213)
- DNAH17 (dynein axonemal heavy chain 17)
- PITPNC1 (phosphatidylinositol transfer protein cytoplasmic 1)
- SOX5 (SRY-box transcription factor 5)
- RPL35A (ribosomal protein L35a)
- S100A9 (S100 calcium binding protein A9)
- IFI6 (interferon alpha inducible protein 6)
- RPS21 (ribosomal protein S21)
- FOXP1 (forkhead box P1)
- ITGAV (integrin subunit alpha V)
- RPL36 (ribosomal protein L36)
- APOA1 (apolipoprotein A1)
- DSPP (dentin sialophosphoprotein)
- FARP1 (FERM, ARH/RhoGEF and pleckstrin domain protein 1)
- CDK6 (cyclin dependent kinase 6)
- IFITM1 (interferon induced transmembrane protein 1)
- APOC1 (apolipoprotein C1)
- TNFSF14 (TNF superfamily member 14)
- KRT23 (keratin 23)
- GAPDH (glyceraldehyde-3-phosphate dehydrogenase)
- TPM1 (tropomyosin 1)
- PTMA (prothymosin alpha)
- CST3 (cystatin C)
- HDAC4 (histone deacetylase 4)
- RPS13 (ribosomal protein S13)
- SP100 (SP100 nuclear body protein)
- SCN9A (sodium voltage-gated channel alpha subunit 9)
- GMDS (GDP-mannose 4,6-dehydratase)
- LMCD1 (LIM and cysteine rich domains 1)
- RPS10 (ribosomal protein S10)
- MX2 (MX dynamin like GTPase 2)
- RPL26 (ribosomal protein L26)
- PDLIM5 (PDZ and LIM domain 5)
- PDE4D (phosphodiesterase 4D)
- RPS27 (ribosomal protein S27)
- PTPRK (protein tyrosine phosphatase receptor type K)
- IER3 (immediate early response 3)
- ZFHX3 (zinc finger homeobox 3)
- DNAH5 (dynein axonemal heavy chain 5)
- CDH2 (cadherin 2)
- RPL37 (ribosomal protein L37)
- RAPGEF5 (Rap guanine nucleotide exchange factor 5)
- GK (glycerol kinase)
- PARP14 (poly(ADP-ribose) polymerase family member 14)
- UTRN (utrophin)
- PLSCR1 (phospholipid scramblase 1)
- RPS16 (ribosomal protein S16)
- SYN3 (synapsin III)
- CALM2 (calmodulin 2)
- RPS15 (ribosomal protein S15)
- RPL28 (ribosomal protein L28)
- RPS23 (ribosomal protein S23)
- ENKUR (enkurin, TRPC channel interacting protein)
- RPL38 (ribosomal protein L38)
- RAD51B (RAD51 paralog B)
- RASAL2 (RAS protein activator like 2)
- COL27A1 (collagen type XXVII alpha 1 chain)
- RPS14 (ribosomal protein S14)
- ISG15 (ISG15 ubiquitin like modifier)
- VCAN (versican)
- RPL9 (ribosomal protein L9)
- HMGA2 (high mobility group AT-hook 2)
- ETFB (electron transfer flavoprotein subunit beta)

Gene set: Niclosamide (olamine)_HepG2/C3A
Niclosamide (olamine) perturbation in HepG2/C3A cell line (Tahoe Therapeutics)
